Organism: Homo sapiens
Source: Harmonizome dataset NIBR DRUG-seq U2OS MoA Box Gene Expression Profiles
Set type: drug perturbation
Association: gene-drug perturbation associations by differential expression of gene following drug perturbation
Measurement: gene expression by RNA-seq

Increased expression (1):
RPS15A

Set: AC-76-BB02_10uM
Dose=10uM, 4-(4-Fluorophenyl)-5-(pyridin-4-yl)-1H-imidazole, p38alpha MAPK Inhibitors;Non-Steroidal Antiinflammatory Drugs targeting MAPK14 (Novartis, 667570)
Link: https://pubchem.ncbi.nlm.nih.gov/compound/667570
